# MET KNOCKOUT MOUSE GSE4451 SAMPLE 2000

Organism: Mus musculus
Source: KEA3, kinase perturbations GEO library
Content: genes that change after a single kinase is perturbed (GEO study)

Genes (323):
Pierce1, 1700054A03Rik, 1700108I11Rik, Snord13, 1810056I18Rik, 2310043L19Rik, 2410006H16Rik, Arpin, Hpf1, 2900052L18Rik, 3100002H09Rik, 4930455M05Rik, 4930500A05Rik, 4930545E07Rik, Stpg3, 5730510P18Rik, 9130017K11Rik, 9130214F15Rik, Adam18, Adrb2, Agtpbp1, Ahsg, Airn, Akap8, Angptl4,
Ap1m1, Apoa1, Apoa4, App, Aqp2, Aqp5, Arf2, Arhgef1, Arl6ip6, Asb12, Atg7, Atp11a, Atp2a1, Atp6v1c1, Atp6v1h, Atp8b3, B4galt6, Bcan, Bcl11a, Bex3, Bloc1s1, Blvrb, Bmi1, Bod1l, Bscl2,
Btc, Btg1, Btrc, Cacnb2, Calr, Camk4, Caml, Capn1, Capns1, Ccl4, Ccr1, Cd19, Cd40, Cd63, Cdh1, Cdk5, Cebpb, Cenpv, Cfi, Cftr, Cimap1a, Cish, Clca1, Cldn6, Clec4g,
Clic1, Clk4, Clu, Cmpk2, Cnnm2, Copg2os2, Cramp1, Csf2ra, Cth, Cxcl10, Cxcl16, Cxcl2, Cxcr2, Cyp2a4, D730050B12Rik, Dbp, Ddx18, Ddx39b, Dnajb3, Dnajb9, Dnmbp, Dusp1, Eea1, Egr1, Eif3l,
Epha2, Ero1b, Errfi1, Esf1, Etfdh, Etv6, F11, F5, Fabp5, Faim, Fbxl3, Fetub, Fgfr1op2, Fkbp5, Flg, Fmnl2, Foxq1, Fst, Glce, Glycam1, GM19396, Gnal, Gnb5, Gpalpp1, Grm5,
Guca2b, Gyg1, H2-M3, H2-Q5, H2ax, Herpud1, Hgsnat, Hmga1, Hoxb13, Hpcal1, Hs6st3, Hsd17b3, Hsp90b1, Hspa2, Hspa5, Huwe1, Hyal2, Hyou1, Icam1, Igf2r, Igk-V28, Igkv16-104, Il23a, Impact, Isca1,
Jkamp, Katna1, Klhdc4, Krt85, Krt86, Krtap12-1, Ksr1, Lama3, Lbx1, Lfng, Lhfpl4, Lmbr1, Lonp1, Lrp1, Lrrc4, Lsr, Ltv1, Ly6g6e, Lyve1, Mafk, Mak, Map2, Map3k8, Mesp2, Mex3a,
Mfn1, Moap1, Mrps12, Msi1, Msmb, Msmo1, Mtx1, Myadml2, Mycn, Myh9, Myo1b, Napb, Nbr1, Nckap1, Neat1, Nedd4l, Nfkbiz, Nherf2, Nipal1, Nktr, Nmt1, Nop56, Npy1r, Nsf, Ogn,
Or7a37, Or13c7d, Or51a5, Or10p22, Orm1, Pan2, Pan3, Pappa, Paqr8, Pcna, Pde1a, Pdia4, Pdia6, Pdlim3, Pdxp, Pex11a, Phf23, Phlda1, Pias2, Pias4, Pip5k1a, Pkmyt1, Plaur, Plk3, Plscr2,
Plscr3, Pnpla6, Pou3f2, Ppef2, Ppp1r15a, Ppp2r3d, Prss1, Psg17, Ptprn2, Ptprr, Pxmp2, Pygl, Rab12, Rab19, Rab3b, Rabif, Rad51b, Reep3, Rev1, Rnf41, Rpl10a, Rprd2, Rsad2, Rsrp1, Rybp,
S100a4, S1pr3, Saa-ps, Saa2, Saa3, Samhd1, Scamp3, Scara5, Scnn1a, Sdr39u1, Sec11c, Serpinb9b, Sertad2, Sgms2, Sgpp1, Ska1, Slc11a2, Slc17a5, Slc1a5, Slc22a12, Slc25a37, Slc26a6, Slc29a1, Slc34a2, Slc35b1,
Slc44a3, Slc4a1ap, Slc50a1, Snx20, Sphk2, Spp1, Sprr2a1, Ssr3, Stat4, Stk10, Strap, Stx1b, Supt4a, Swap70, Syap1, Syt13, Taf8, Tbc1d1, Hc, Tesk1, Tex101, Tex30, Tgif1, Tial1, Timmdc1,
Tmem147, Tmem97, Tollip, Tpra1, Traf3, Traf4, Traf6, Trex1, Trim25, Trnt1, Ttc5, Twsg1, Ubr4, Usp46os2, Vamp1, Vill, Wfdc1, Wsb1, Xrcc5, Ylpm1, Zc3h12a, Zfp108, Zim1
